Organism: Homo sapiens
Source: Harmonizome dataset Carcinogenome Chemical Perturbation Carcinogenicity Signatures
Set type: small molecule perturbation
Association: gene-small molecule perturbation associations by differential expression of gene following small molecule perturbation
Measurement: gene expression by L1000 assay

Increased expression (156):
GSTZ1, INPP1, LCN2, MTHFD2, TXNRD1, TRIB3, AXIN1, NMU, ANKRD10, PRR15L, PRKCD, ABHD4, TIMP2, ABHD6, MBNL2, EIF4EBP1, PCK2, H2BC12, PHGDH, CNPY3, ADO, ATP11B, STIMATE, MYC, ABCC5,
AARS1, CDC45, IGFBP3, MELK, ADGRE5, CYCS, RPS6KA1, EGR1, ASCC3, HERC6, SLC1A5, DUSP6, MVP, CLPX, CARMIL1, RPL39L, RAP1GAP, RAB21, FOSL1, CTSL, PHKA1, IGF2R, CARS1, YARS1, NPDC1,
P4HTM, CASC3, ADGRG1, DUSP8, MLLT11, TARS1, FPGS, ICAM1, CHIC2, TES, KIFBP, ABL1, DDIT4, SLC67A1, PNKP, MAST2, GFPT1, SARS1, CORO1A, LPAR2, TRIB1, DIPK1A, ARHGEF2, PARP8, PLAC8,
ZMIZ1, GTPBP2, MKNK1, CEMIP2, CSNK1E, EDN1, SFTPB, NR1H2, SMAD3, NR0B2, STX1A, TNFRSF21, EPHA3, IKZF1, ASNS, PLPP6, VPS37B, RALB, NOSIP, CDK7, POLR1D, UBR2, LRPAP1, XPOT, NEDD9,
HSD17B11, SQSTM1, SRC, PXDC1, RPS6KA5, CEACAM6, PPP2R5E, DUSP3, EPS8, GARS1, STRN4, CALCOCO2, TEX10, YIPF3, VSIG2, JADE2, TCFL5, ALAS1, MARS1, GATA3, FOXO4, CDC42EP1, AGL, SPOP, DNAJB2,
TLN1, CLOCK, SLC7A1, ULK1, PRSS8, RTN1, JMJD1C, ZFP36, EXOC5, TASL, TERF2IP, IER3, BAZ2B, FOXJ3, P4HA2, SYTL2, RNF19B, NRBF2, ATF3, DAAM1, KEAP1, MBNL1, MUC13, DNM1L, IL4R,
STAG2, ARID4B, CCDC92, KDM6B, PSEN1, PTMS

Decreased expression (217):
TCTN1, LSM6, CDC20, FASTKD5, HSPB1, PLEKHJ1, LDHD, IDH1, HMGCR, PEG10, PSRC1, SOAT2, FGFR4, ZNF586, ISOC1, POLE2, CEBPA, HMGCS1, HSPA1A, HAT1, FBXL12, FDFT1, RBM15B, CRELD2, DNAJA3,
CCNB1, SLC35F2, PSMG1, TMEM109, OXA1L, HACD3, THAP11, NLRP2B, MAP4K4, RFC2, SUV39H1, LBR, AMDHD2, PCNA, IARS2, CCNB2, SCAND1, PARP1, MAPK13, TMEM97, PLK1, DDX3Y, STMN1, CCNA2, SOX15,
TLCD3A, FABP5, CDC25B, LAPTM4A, CDKN1B, TUBB6, RUVBL1, PECR, EPCIP, ITGAE, STUB1, PAFAH1B3, DERL2, PGAM4, SDF2L1, MYLK3, ICAM3, CHMP6, B4GAT1, TFDP1, KDM3A, FUS, AURKB, TMEM9B, ATP6V0B,
TXLNA, LRRC17, CHMP4B, DIRAS3, ALDOC, GTPBP3, ACAA1, SMC4, MPHOSPH6, UBE2C, GEMIN6, KIF14, AIG1, HMGN1, ZSCAN5A, RPP38, MSH6, EIF5, MRPL12, CETN3, GTF2A1, NR2F6, GTF2A2, QTRT1, LOC124907782,
POP5, JMJD4, GATA4, MCAT, PPY, MSMO1, CHRNB1, NUP85, GNAS, HEBP1, SNRNP25, PLCB3, POLR1A, RAB5IF, SMARCD2, STAMBP, NUP62, GINS1, DHRS2, LYRM9, CENPX, SLC2A6, TBC1D10C, DBI, CNN2,
PAGR1, TSEN34, RPA3, ETNK2, CHEK1, NMRK2, CCKBR, PDIA3, COQ3, ZNF528, DONSON, MRPL39, SNCAIP, FMO1, HADH, SNRPD3, ITGB1BP1, S100A4, MRPS7, HGH1, MRPL16, GPC3, TMA7, GLOD4, CNGB3,
IDI1, CBR1, RNASE7, DNAJC7, ITFG1, H1-10, LOC102724594, COA3, UBE3C, GJA1, TTC27, ARID5B, CCDC86, PYCR3, HSD17B10, ATRAID, NME3, INTS3, SPAG4, RBBP7, STAC, TCEAL4, CHRNA9, NDUFAF1, LSM4,
PDZD2, MYL6B, ENOPH1, DHX29, AP4M1, STX10, NENF, CETN2, CPNE3, SELENOT, CDCA3, MRPL17, PDZK1, PDIA6, LAGE3, MYF6, PSMB6, TOR3A, PIK3C2G, PRPF19, ZNHIT1, NUDT6, UNG, ZNF7, HSF2BP,
PTCD1, TMED9, HOXA6, POLR2G, ERCC6L, POLR2I, FZD7, APOO, ZSCAN12, SNX3, TCTN2, PNO1, OR2H1, FEN1, KCTD7, NUP37, HNRNPM

Set: CRCGN010_HEPG2_24H:A07
oxyquinoline 40.2 um perturbation at 24 h in HEPG2 (Carcinogenome)
